Gene list: BRD-K44026015
Species: Homo sapiens
Database: Harmonizome dataset LINCS L1000 CMAP Chemical Perturbation Consensus Signatures
Set type: small molecule perturbation
Association: gene-small molecule associations by differential expression of gene following small molecule perturbation
Measurement: gene expression by L1000 assay

Increased expression (60):
PSMD9, VDAC1, DUSP3, TNNT1, RYBP, IDI2-AS1, CNKSR1, CDC42, SLC38A1, ZNF250, SYNPO2L, MDH2, FERMT1, PHB1, TOB1, ADAMTS8, SGCA, ENO3, UTP18, MYOZ2, NGRN, SYNC, MYL11, KCTD2, NMRK1,
FXYD1, VEZF1, SVIL, SLC35B1, SUPT4H1, RPL37A, RTN2, KLHL41, NACAD, HSPB3, DNAAF5, CADM3, ACTA1, EPX, RNF10, RPS27, CDKN1B, TBC1D31, SIK1, GADD45G, STYK1, TNNI1, KHSRP, AMZ2, SLC22A14,
PYGM, SERPINB8, POPDC3, TPM3, COX6A2, H3-3B, SUPV3L1, ITGA2, MXRA7, LDB3

Decreased expression (63):
NR2F6, TOPBP1, USE1, CCL16, IKBKE, CLEC1A, PGLS, TIMM9, OR1D2, TREH, HACL2, METRN, RFXANK, RAB11FIP3, OR1A1, SERPINB13, CA12, SLC14A2, SLC66A1, GFM1, CD1A, TNFSF4, P2RY1, RBM26, OCEL1,
CIAO1, GPR52, OR2F1, ST3GAL6, SPINT3, ATR, DDT, ABCD4, RUFY3, LAMA4, GALT, PTGER3, GHRH, ARHGEF26, RRH, PCDHB13, MOCS1, OR1F2P, MAB21L4, KIF20A, GPR75, SNX29, GAS8-AS1, GDF5, MAU2,
GSTA3, IGFBP2, WWOX, MEOX2, HSD3B2, CISD1, MPST, CYSLTR2, CD1E, CD3E, PEAK1, PTPN18, KIF25
